Organism: Homo sapiens
Source: Harmonizome dataset Carcinogenome Chemical Perturbation Carcinogenicity Signatures
Set type: small molecule perturbation
Association: gene-small molecule perturbation associations by differential expression of gene following small molecule perturbation
Measurement: gene expression by L1000 assay

Increased expression (325):
CDPF1, INPP1, LRP10, BLCAP, ANKRD10, EGR1, P4HTM, IER3, TUBB6, RBM15B, EDN1, LCN2, DDB2, IGFBP3, H2BC21, NOTCH1, LSR, MICALL1, TIMP2, DYNLT3, ATP1B1, GNAI1, FOSL1, MSRA, ABHD4,
CTSL, CAB39, HSPB1, NPDC1, ACOT9, CEMIP2, TOMM34, CCDC92, ADGRG1, RRS1, CTNNAL1, FAT1, PLA2G15, MCOLN1, ASCC3, DUSP6, VPS28, KHDC4, P4HA2, ADO, TXNRD1, SPTAN1, GRB10, ECD, PRKCQ,
BECN1, SQSTM1, MAP7D1, PRKCD, ANO1, TIGAR, ABCC5, POLD4, MOSPD1, ARHGEF2, CLPX, TNFRSF10B, IL4R, TNFRSF21, CHN1, ZMAT3, TRIB1, CASK, LYRM1, MAMLD1, KDM5A, FNTA, ADGRE5, ATP6V1H, TBP,
TEX10, CBR3, GPC1, GRN, RIPK1, SLC35F2, SERINC1, HABP4, SKAP1, XPC, RGS2, GADD45A, ID2, RASGRP3, CEBPZ, RB1, PTPN1, GARRE1, ATP6V1E1, CAPN1, VOPP1, MIDEAS, BPHL, PPP2R5E, CXCR4,
ATP6V1D, RBKS, EMC3, PLK3, DUSP4, STXBP1, EZH2, DNAJB2, PHLDA3, SLC12A6, MRPL33, SLC35D2, CFLAR, EPHA2, CCDC28A, DCUN1D4, MAPK13, RELB, DPH2, BMP4, SMAD3, HDAC7, ARL8B, YPEL5, GABRE,
HEG1, UBQLN2, SGCB, NAA35, KAT6A, AOC1, UBE2Q1, TERF2IP, SLC26A6, TSC1, H2AC19, IER5, GIPC1, BBX, EPN2, STX4, ABHD6, H2BC12, DOHH, H2AC7, ZBTB38, CUL4B, UBXN7, GLRX, RPS27L,
LOC127933115, ZNF79, TM9SF3, SOCS2, TMEM59, TSPAN3, SESN1, CDC45, TIAM1, TRIP12, FAM168B, ABCC1, GPR137B, DDR1, AMIGO2, SLC39A1, DRAM1, NUP58, MMP2, CDC42EP3, SFXN3, TRAPPC14, GADD45B, ADAM9, ERCC5,
ZBTB43, AEN, ZNF148, TNFSF9, ARPC5L, ARID4B, UAP1L1, FOS, NOL8, SNIP1, TBC1D1, RRAGC, MAFF, ZYX, TGFBR2, PLEKHB2, GNB5, PI4K2A, PRPF3, GHR, UBE3C, H2BC9, ERCC3, BMPR2, CDC50A,
ATP1B3, RAB8B, PORCN, IER2, PPIG, DOLK, CD9, RFX5, TBPL1, NT5E, PHLDA2, IGF2BP2, ARAP2, SCPEP1, ADAM17, DHX8, PPP1R2, NSUN3, ATP6V0E1, NPTN, PIP5K1C, GPR87, BPNT2, FAM32A, REC8,
EPAS1, TOR1A, SNAPC2, UBE2H, MACF1, DDX5, DUSP3, IGF2R, COX7A2, ZMIZ1, FILIP1L, RNF111, MTCH1, PIK3CA, PTTG1IP, RGL2, KLHL21, TOE1, RAP2A, DSG2, OPTN, SYF2, DPP8, IP6K2, QSOX1,
TSKU, HPSE, PTPN14, DGKA, SLC20A1, KIFC3, KBTBD2, EGFR, UGGT2, COQ10B, FBXL12, TRIM32, PTPRG, BICD2, SLC9A8, PHF1, GSAP, SMURF1, TMEM115, ELF4, PEA15, FBXW7, STX3, HOXB2, RTN4,
LAMP1, UTP11, OSTM1, PIK3IP1, HBEGF, TMSB10, WWC3, HLA-A, KRT23, ACSL5, TRAPPC10, SGSH, ATP6AP1, ATF3, ZFP36, MUC1, STBD1, PPP1R26, DUSP2, JADE2, OSBPL2, TWF2, GNL2, SS18L1, CMTM6,
ATF6, ANAPC2, SDC4, ARPC2, SRP14, HOXD11, HECTD3, PXDC1, NUDT9, DYNC1LI1, TRAM2, MAP3K2, EHD4, TOR4A, PPY, MAP3K14, RAB11FIP1, EIF1B, SH3GLB2, TGOLN2, ABI2, MAPK8, ZMYM2, BAX, WHRN

Decreased expression (584):
PYCR1, STUB1, PGM1, AARS1, SLC7A5, LDHD, PARP1, CEBPA, ALDOC, B4GAT1, EIF4EBP1, AKR7A2, PSMG1, PCBD1, ZW10, MRPL12, ICAM3, CHMP4B, POLR2I, PAFAH1B3, BNIP3, G3BP1, TCERG1, FGFR4, LAGE3,
DHX29, DHRS7, DERA, CHEK2, PHGDH, PROS1, CCNA2, C2CD5, CCNB1, PECR, TRAP1, EPRS1, TCTN1, PHKB, HMGCS1, TSPAN4, POLE2, COG7, MTHFD2, C5, LBR, PXMP2, IARS2, DECR1, STMN1,
PCCB, KDELR2, TRIB3, CHEK1, CHI3L2, PCK2, MELK, LPGAT1, CHMP6, PLK1, SLC35A1, TIMELESS, RHOT1, MRPS16, ALG6, ANO10, ZNF274, SKIC2, MYBL2, CENPX, GCAT, PCDHB11, AURKB, HERPUD1, XPOT,
SCCPDH, TARBP1, ASNS, DCK, SLC27A5, GNG3, NT5DC2, ITGAE, OIP5, NFKBIA, SNRNP25, EMC9, RPS5, LYPLA1, TLCD3A, NME4, NIPSNAP1, KPTN, RFNG, SLC35B1, AZGP1, DAG1, ISOC1, CCDC86, CDC20,
RPS4Y1, PRUNE1, RFC2, PACSIN3, ZNF586, ECEL1, ZDHHC4, EGF, FAM114A1, PRCP, FN3KRP, COQ3, PLP1, TATDN2, PIGN, FBXO31, MYL9, PAGR1, PGAM4, SNX10, TEDC2, PLCXD1, KLHL26, TMEM267, YIF1A,
PYGL, R3HDM2, DTYMK, MTREX, SUV39H1, PAICS, TOP2A, DARS2, SKA1, VKORC1, POLR2G, SRMS, ICMT, DENND2D, HBQ1, PARD6A, HMGA2, PLCB3, TIMM9, CHST8, TRAPPC3, GPS1, BZW2, SLC25A10, ANXA7,
HMBS, DNAJB1, ERBB3, SIRT5, ABL1, CDK1, SLCO1C1, NENF, ZNF280A, GAA, DTWD1, LANCL1, EMID1, MRPL16, MSH6, POLR3G, CENPS-CORT, CSN1S1, UBR7, VASH2, NUDT1, PTGES3, EEF1AKMT3, GALK1, TBC1D16,
GDPD5, ERCC6L, NUBPL, FPGT, TBL3, DLGAP5, PSME1, FBXO2, FXYD1, NHP2, GNG7, KIAA0319, BUB1B, AGO1, MAP3K4, SOAT2, SALL2, ASPSCR1, RITA1, MTA1, SORL1, PLA2G12A, PHKA1, LOC102724560, CCNB2,
CDO1, MARS1, AQP5, TSFM, COL5A3, CT55, CZIB, GFUS, DCXR, ARL2BP, POLE, NSMCE4A, MMP17, CARMIL1, STIMATE, HDAC6, DFFB, GFI1B, EXOSC5, SPC25, HSPA1A, NR1H4, GLYAT, WDR70, PLA2G3,
PHLPP1, NTHL1, TMEM209, TBCD, MRS2, VDAC1, PHB1, MGP, FAHD2A, MOCS2, ADISSP, RNF144A, CPED1, S100B, KLHL9, MACIR, MTERF3, SOX10, BTBD8, CEP290, PRODH, HMMR, PBK, DSCC1, CYP11A1,
B4GALT6, TMED10, HADH, METTL1, GLRX5, THBS4, RPAIN, RABAC1, IFRD2, S100A1, GMPPA, TRMT5, IFT81, RNASE4, PRMT3, EPHX2, GCDH, TARBP2, FBXO5, ANG, MTMR4, MRPL23, UROS, INHA, ETFB,
GPER1, TSR3, SERPINF1, KANSL1, FZD7, FAM114A2, POP5, PLAC1, ZBED8, UNG, IL12RB1, UCHL5, HLTF, POLR3B, HAUS7, TNXB, TMEM177, DGKH, PM20D1, USP22, CERS1, HTATSF1, BIRC5, PRDM11, PLK4,
GABRR2, AGL, PARP2, RFC3, CADPS2, PSME2, NUP107, ANGPTL7, SULT2A1, ECM2, PCSK1, HSPB2, ADARB2, UXT, YARS1, VCX3A, QDPR, EEF2KMT, CCDC85B, COX11, ACSBG1, GMDS, LSM2, DLAT, SCAMP5,
ANAPC5, ACOD1, TSPAN13, ZFYVE21, KAZALD1, CYB5R5, STT3A, SLC30A10, CGREF1, CTBP1, PPCDC, MYO10, PKLR, TAB1, FAAP100, MMACHC, DECR2, AVPR1B, RANBP17, VAT1, WRAP73, PRPSAP2, KIF15, HSPBP1, XPO1,
PCDHA9, ANTKMT, SNRPA, AUNIP, XYLT1, CPLX2, ZFP91, NCAPD3, WRAP53, MYO15A, HNRNPCL1, RGN, FKBP3, MIS18A, POLA1, XRCC4, NTRK2, IGSF1, SARS2, ZFP30, TRIL, GNGT2, BCL7C, PGLS, NUDCD3,
KAT8, SDF2L1, ATP1B2, TGFB3, FTO, LSM4, SKIC8, ZIC4, CDK7, CEP192, LOC124907782, RSBN1, MRPS30, UTP6, LYRM9, PCDHGA10, SDHAF3, CDCA3, GYS1, ENOSF1, FOCAD, GTPBP6, ERBB2, CER1, SHMT1,
POU4F2, MYO19, JRKL, FIBP, TOM1L1, BCKDK, ITIH2, KDM4D, LIME1, C1S, TRAK2, DCTPP1, RPIA, PARPBP, PCDHGA3, AUTS2, VCAM1, POU3F2, DNMT3B, DHFR, PAIP1, PYCR3, TRIP13, BBS7, VRK2,
ZMYM1, KIF1B, RHD, SEC22B, HMGN2, IMPACT, IRS4, ULBP1, TSPAN6, NPM3, SHMT2, TAGLN, KIF18A, MAGOHB, MAPK10, HIRIP3, SDHD, GINS2, PDHA1, GCFC2, PADI2, MDH2, ARHGAP11A, JMJD4, DCTN4,
TEX15, UBE2M, SERPIND1, CAMKMT, DNTT, CIB2, MPIG6B, TMEM123, RSPH6A, BRCA1, LGI1, SMCO4, PSMC6, JARID2, NLRP2B, NFIL3, CDK2AP2, POLD2, ADRA2B, MCM10, CSH2, FCHSD2, DDX46, GPR32, EBF2,
UBE2C, ZKSCAN3, ACADSB, RPL10L, HGFAC, MOCOS, MCTS1, CLCN2, HDLBP, PDE6D, WHR1, RETREG1, ARL2, BTN3A2, TUBB4A, MLST8, HAX1, RBM14-RBM4, SPCS2, PYROXD1, TMA16, LRIG3, PDGFRL, NLE1, ZNF711,
SMARCD2, FECH, KLHDC2, COPS6, PLA2G2A, PHF21A, KBTBD11, TERT, GEMIN2, PKIG, ATF4, AKR7A3, SAXO6, NDUFS6, GAS2, OLFM1, ATL2, ASAP3, NANOS2, RLIG1, PVRIG, APOO, ZNF652, HBZ, SYN3,
SERPINA3, NOL9, ZP2, SLC68A1, SSPN, PRPF39, XYLB, KRT31, NNT, UGT2B28, TXNDC9, HSPD1, CDK4, COPS7A, P2RY6, NECAB2, RXRG, SYBU, PSAT1, AKR1B10, GNG4, CCDC106, DRG2, BRINP2, ELF5,
IRX5, LRRC31, UBXN2B, PKNOX2, MINAR1, ZNF787, MINDY1, SRD5A1, CLASP2, LDAF1, ADSL, KCNH1, POLI, ACACA, CHPT1, SHCBP1, ABCC6, SUPT4H1, FAM204A, MRPL19, PFAS, CXCL6, UGP2, CD248, DCPS,
GFPT2, CDC6, RHBDL1, DUS1L, TIA1, EIF3B, HDAC3, C1QBP, ZNF587B

Gene set: CRCGN013_HEPG2_24H:I14
1,4-dimethyl-5h-pyrido[4,3-b]indol-3-amine acetate 10.32 um perturbation at 24 h in HEPG2 (Carcinogenome)
